Organism: Homo sapiens
Source: Enrichr library RNAseq Automatic GEO Signatures Human
Set type: genes differentially expressed between conditions of a GEO RNA-seq study

Up-regulated or higher (250):
A1CF, ABCB6, ABCC2, ABCC3, ABCG2, ABHD4, AC090094.1, ADAMTS9, ADCY9, ADD3, ADGRL2, AGR2, AKR1B10, AKR1C1, AKR1C2, AKR1C3, ALDH1A1, ALDH2, ALDH3A1, ALDH3A2, AMOTL1, ANKRD33B, ANKS4B, ANXA1, ANXA13,
ANXA2, ANXA4, APOC1, APOH, AR, ARHGAP29, ARRB2, ATG16L1, B4GALT4, BAAT, BCL2L1, BMP4, C12orf75, C1QBP, C5, CA12, CACNA1H, CALM2, CAPG, CCND1, CDH1, CDH17, CDR2L, CEACAM6, CGN,
CHD3, CIDEC, COBL, CP, CPLX2, CPS1, CRYBG2, CXXC5, CYBA, CYP24A1, CYP4F11, CYP4F3, DBI, DCDC2, DDC, DGKD, DHRS2, DNAJC22, DNM2, DOK4, DSP, ELF3, EML4, EPB41L5, EPDR1,
ERBB3, ERRFI1, ETV4, F2RL1, F2RL2, F5, FADS2, FCGBP, FGFR1, FGFR3, FGFR4, FN1, FRAS1, FTH1, FTL, FXYD2, G6PD, GAL3ST1, GLDC, GPC1, GPX2, GPX3, GRB7, GSR, H1-10,
H3P6, HDAC1, HDLBP, HEXIM1, HGD, HHIPL2, HILPDA, HIPK2, HJURP, HLA-DMB, HMGA1, HMGCS1, HNF1A, HNF4A, HR, HSPD1, ID1, ID2, IER5L, IGFBP2, IGFBP4, IGFBP6, IGSF11, INAVA, INHBB,
IQGAP2, ITGB1P1, JAG1, JUP, KIF12, KLF13, KRT18, KRT19, KRT8, LARGE1, LIN7A, LLGL2, LRP10, MALL, MARCKSL1, MGAT5, MGLL, MIF, MLLT3, MLPH, MPRIP, MTRNR2L1, MTRNR2L12, MTRNR2L6, MTRNR2L8,
MUC5AC, MYEOV, MYH10, MYH14, MYO10, MYO18A, MYO1B, MYO1C, MYRF, MZT2B, NDRG1, NEB, NEO1, NHERF1, NLRP2, NOTCH3, NPNT, NQO1, NR0B1, NTRK3, NTS, OLFML3, OSGIN1, OSGIN2, PCDH9,
PCDHAC2, PCSK5, PDE1C, PDLIM5, PDZK1, PECR, PFKFB3, PGD, PKDCC, PKP4, PLXND1, POLD4, PPFIBP2, PRDX1, PRKCA, PRODH2, PRPF8, RAB15, RAP1GAP, RBPMS, RHOBTB1, RNF43, RPL37A, RSPO3, RTN4RL2,
S100P, SCD, SCN9A, SEMA4G, SH3PXD2A, SIRPA, SLC16A3, SLC16A4, SLC2A3, SLC40A1, SLC67A1, SLC7A7, SMAD6, SNRNP200, SORBS3, SPATA20, SPINT2, SRC, SREBF1, SREBF2, SRXN1, ST3GAL5, ST6GAL2, SYTL5, TBC1D14,
TBC1D8, THRA, TM4SF20, TM4SF4, TMEM185B, TMEM37, TMEM98, TMSB10, TNNT1, TNS2, TP53I11, TRIM6-TRIM34, TRNP1, TTLL4, UCP2, UNC13D, UNC93B1, UPK1B, UQCRFS1P1, USP40, VAV3, VIL1, XRCC5, ZFP36, ZFP36L2

Down-regulated or lower (250):
EDIL3, IL11, SLC25A46, EID1, PALM2AKAP2, MYH9, CCL2, SUSD2, NPC1, SLC16A6, SACK1A, VIM, GLIPR1, PHLDA1, DNER, ARPC5, NECTIN3, CDCP1, KCNMA1, BIRC3, ITGBL1, LRRC58, SNX6, RBM7, BMAL2,
SERINC2, FOXF2, ASPM, COL4A5, C3, ASS1, CD44, LAMA3, ACSL4, PLOD2, HMMR, RFTN1, PTPRE, MALT1, TGFB2, PDE4D, CAV1, ITGB1, HSDL2, TGM2, TNFAIP3, DIO2, VCL, NNMT, HYCC1,
ALPK2, SLC16A7, PPARGC1A, PORCN, SOD2, DIRAS3, ADGRG1, HK1, FST, ADAM12, PTGES, TMED5, FBLN1, ANPEP, SPTSSA, SFRP1, BCHE, GLS, FSTL1, SLC38A2, COL4A6, UGT1A6, CA2, ABCE1, AFAP1,
GJA1, CYP1B1, INPP4B, TENM2, CD59, CTSC, PTP4A1, ZBTB38, NID2, ZHX1, NPC2, EEA1, SMAD2, BMP2, CXCL8, NRP2, SMOX, FOSL2, COL4A1, CD46, BMI1, HAS3, CCNG1, LPCAT1, PLEKHA2,
MYBL1, MT2A, LIMA1, FERMT2, RHOB, SERPINE1, IL6ST, TNS4, TCIM, CXCL2, CRISPLD1, MFSD12, EEF1A2, NCEH1, CDC42EP3, BP-21264C1.1, CXCL1, DCLK1, PMEPA1, CAVIN1, GNG11, ASB4, PSMB8, EIF1AX, WLS,
AKR1B1, B3GNT5, TMED7, C1R, COL5A2, KIF20B, STK17A, SUMO2, RP11-777B9.5, ANXA10, PADI3, LGALS3BP, CD164, EFNA1, CD55, GFPT2, ANXA8, UNC5D, LAMA4, NCOA7, B2M, ANTXR1, TRAM1, C1S, DUSP1,
NAA50, RAB31, IGFBP3, ERGIC1, FBN1, STC1, KITLG, ZFP36L1, CHL1, GMFB, PTGES3, ACO1, FGF2, PLCG2, EFEMP1, CCN5, FBN2, MUC13, LGALS1, SLC16A2, NDST1, LOXL2, RHOV, PTPRD, SLC30A1,
PPIF, IVNS1ABP, FSTL4, ITPRIP, LTBP2, COL7A1, CTNNAL1, ITPRID2, IGFN1, CAMK1D, CDC50A, GNG12, AP000769.1, CDH2, COXFA4L3, TFPI2, EPHB2, TSC22D1, CDK6, SPP1, SOX4, TBC1D2, ROBO1, SEMA3A, AKAP11,
IFITM2, KIRREL3, TGFBI, COL5A1, SVEP1, PBK, GOLM1, CDKN1A, UGT1A9, DTWD1, EPHA5, PGM2L1, CD24, MUC5B, CLMP, GABRA5, FHL2, CFL2, BMP5, PRSS23, SLC26A2, CXCL5, PTBP3, COL4A2, FGA,
EFHD2, MCL1, NR1D2, C1orf21, PTPN14, CYCS, SRP9, DPYSL3, HIF1A, SDCBP, C11orf86, STC2, TNC, HAS2, SACS, CIBAR1, PDP1, RASSF10, MMP16, FAM3C, PDK4, SFMBT2, COL18A1, PLIN2, DDX60L

Gene set: Thymidylate Synthase Phenotypes Epithelial-To-Mesenchymal GSE148589 2
Study: GSE148589
